Cell-essential genes in RL95-2
Homo sapiens, BioGRID ORCS

Genes with a Scaled Bayesian Factor (BF) greater than 0 were identified as fitness genes (hits) for this cell line in this CRISPR screen. The modified BAGEL analysis computed gene-level BFs by the sgRNAs by averaging them instead of summing them. A 5% FDR threshold was used.

Cells: RL95-2 (Endometrial Cancer Cell Line)
Setup: Timecourse, 14 Days
Phenotype: cell proliferation
Library: Human CRISPR Library v.1.1 (CRISPRn, knockout, Cas9)
Format: Pool, negative selection
Genes scored: 17995
Analysis: BAGEL
Hit criterion: Score.1 (Bayes Factor) > 0.0
Study: Behan FM (2019), PMID 30971826

Hits (1561):
VCY, PRAMEF6, PLGLB2, SEC13, POLR2K, EIF6, RPLP2, POLRMT, SF3B2, TIMM9, CKAP5, LSM5, COPB1, RPL7, QARS1, SOD1, RGPD2, UPF2, MED11, SS18L2, RPL23A, CIAO3, HNRNPL, RPL17, CCT8,
TRAPPC1, RPL7A, DHX36, TAF6, DKC1, SRSF3, CCT6A, RBMX, H2AC14, XAB2, RRM1, RPL27A, DYNLRB1, PCNA, MARS2, RBM14, COPB2, SPC24, SEC61A1, INTS11, CHMP2A, MED20, WEE1, PSMB3, POLR2E,
MED6, RPL38, RPS16, RPLP1, RPS11, RPL36, ERCC3, ESPL1, DHX15, LONP1, FBXW11, POLR2C, POLR3H, EEF2, DNM2, POLD1, POLR1F, MRPS21, UXT, MCM7, LAS1L, SACM1L, GPN2, NSF, SF1,
ATP6V1A, PNPT1, PMPCB, RPS21, ARIH1, SMC5, PPWD1, ATP6V0D1, PSMG4, RAD51C, ARL2, PAFAH1B1, RTF2, PELO, RANGAP1, NUTF2, SRSF2, CSE1L, EIF3F, CARS1, RPL30, RPL3, RPL26, RPL24, RPL23,
RPL21, RPL19, RPL18A, RPL15, RPL13, RPL12, RPA3, RHEB, RGPD6, RCC1, RAN, RAD51, RACGAP1, PUF60, PSMA6, PRPF38A, PRPF19, PRELID1, POLR3B, POLR3A, POLR2B, POLR2A, PLK4, PLK1, PHF5A,
PHB2, PHB1, PFDN6, NPIPA5, NOP58, SNU13, MAD2L1, LRR1, LCE1E, KIF23, KIF11, IMP3, IARS1, HSPA9, HMGCS1, H2BC7, H2BC3, FAU, FAM86B1, EIF4E, EIF3B, EIF1AX, EEF1A1, DTL, DHDDS,
DBR1, DARS1, CPSF3, CDK1, CDC7, CDC27, CCT3, BIRC5, BCL2L2-PABPN1, BANF1, AURKB, ATP6V0C, ATP5F1A, ANAPC1, ABCE1, YRDC, YARS1, XRCC6, WRN, WDR33, VPS25, UBL5, UBIAD1, UBE2M, UBE2I,
UBA52, TUBB, TOP3A, TOP2A, TIMM17A, THOC2, SUMO2, SRP54, SPC25, SNRPG, SNRPF, SNRPE, SNRPD3, SNRPD1, SNRPA1, SMU1, PRELID3B, SF3B5, SF3B3, SF3B6, SF3A3, SARS1, RUVBL2, RPSA, RPS7,
RPS4X, RPS29, RPS28, RPS23, RPS20, RPS19, RPS18, RPS15A, RPS15, RPS14, RPS12, RPL8, RPL5, RPL37A, RPL36A, RPL34, RPL32, RPL31, SPOUT1, NAA50, GSPT1, PSMA2, RPS3, RAE1, RPL11,
RSL24D1, PSMA3, RPF2, POLR2F, EIF1, NARS1, SUPT5H, WDR75, TRAPPC8, ILF3, AQR, ALG2, ANAPC10, WDR18, FBXO5, MAK16, RPS8, H2AC17, COPS2, KANSL2, UTP4, TUBGCP4, CDK7, NOL9, NIP7,
SART3, SRP19, NUBP1, RBX1, PAK1IP1, TCP1, PPAN, INCENP, ACTR10, NIFK, NUS1, CDC16, COPS5, SNAP23, RRN3, DHX37, POP5, TPX2, U2AF1, KAT8, PSMA1, ABCB7, DNMT1, CCNK, HEATR1,
SMC4, ERH, MFAP1, SUPV3L1, TRNT1, UFD1, GTPBP4, MRPL55, YAP1, CDT1, RPL22, PCID2, DDX54, ALDOA, DAD1, TBCB, TRMT112, SMC6, ECD, TTC27, EPRS1, SRSF7, TRAPPC3, ORC6, NCBP2,
VPS28, IGBP1, RACK1, SMG6, MDN1, PRC1, CRNKL1, EIF3A, PRMT1, COPS8, SLC25A3, GGPS1, RPAP1, GTF2E1, MED4, PAM16, VCP, VMP1, SF3B4, DTYMK, GUK1, RPS5, NUP85, EIF3G, VARS1,
PSMB4, CLP1, TUBA1B, PRPF4, PCBP1, PSMC3, EIF2B4, CHEK1, POP1, SDE2, STEEP1, PSMA7, WDR43, GINS2, SUPT16H, MCM3AP, FNTB, NOP56, TSLIG1, PCYT1A, NCBP1, ISCA1, NEDD1, TONSL, CLASRP,
DDX21, POLR2D, MRPL57, RHOQ, MCM2, DDX49, NSMCE2, EIF2B2, RPL13A, ACTL6A, PSMB6, PPIL2, CDC23, NCAPG, MRPS34, SUPT6H, PSMC2, LUC7L3, DYNC1I2, TANGO6, H2BC15, MRPL4, PSMC4, PRPF8, ALG1,
SNRNP25, NRF1, AARS1, RSL1D1, NDUFB7, SNRNP27, TIMM10, WDHD1, COPS6, ELP1, RPL6, LSM2, RPL10A, NEDD8, DHFR, PKMYT1, FARSB, HNRNPK, TICRR, CFAP298, SSU72, PNO1, BRF2, MCM5, PES1,
KIN, EIF2S3, NAPA, SLU7, EIF3E, RFC5, EFTUD2, RPS27A, COG8, GPN1, TRIM37, SCD, POLR1B, H3C13, LSM7, USP39, PSMB5, GTF2B, CHAF1B, COQ4, PGAM4, MARS1, HJURP, TBCA, CDC20,
POLR2G, ATR, CDK9, CEBPZ, MED27, GTF2A2, NAT10, CDC37, LCE2A, NDUFA11, DDX41, SRBD1, RPA2, NCAPG2, RINT1, KRTAP5-10, EIF5A, GNL3, DDX6, GINS1, BCAS2, ARF4, EIF4A1, ATP5F1D, MRPL24,
RAC1, PPP4C, USP5, CDC45, GPKOW, NDUFS2, DAP3, EXOSC2, NOL6, EIF2B3, SNF8, PPIL4, ATP6V1B2, PDCD11, GARS1, LSM3, SRSF1, RARS1, DDX47, LTO1, DDOST, TTC1, KPNB1, PYROXD1, CENPM,
PTPN11, EIF3D, PSMD6, BUB3, GRPEL1, MRPL34, ATP5PB, SNW1, ZNG1A, SF3B1, SOD2, MRPL47, ISG20L2, TSR2, LYRM4, GNL2, U2AF2, DDX27, YBX1, MRPS33, RTCB, MRPS10, PSMB2, RPP38, EIF4A3,
NUF2, TRMT5, CTCF, NCAPH2, ISCU, CCT4, MAGOH, TRAPPC2, TUBA1C, SAMM50, RBM25, KARS1, TUBGCP3, TUBGCP2, RFC2, MFN2, RPA1, ENY2, EXOSC6, TOPBP1, SEC61G, DDB1, OGT, MRPL23, HNRNPU,
TP53RK, SYMPK, PDSS1, TYMS, TNPO1, DUT, GTF2H2C, SNRPD2, NSMCE3, AAMP, CTR9, MT1E, RPS24, MRPS27, SDHC, XRCC5, TOMM22, LSM4, RFC4, BYSL, UTP20, PPIA, WDR12, COX17, RPLP0,
VARS2, PRPF38B, GTF2E2, RMP64, RRP9, FNTA, HAUS1, ZPR1, CTDP1, LARS1, EIF3I, PKM, WDR77, IPO13, CHCHD4, SMARCB1, EIF3CL, EXOSC9, MRPS25, TFIP11, RTEL1, CDC5L, SDAD1, DONSON, DDX18,
ELOB, BOP1, COPA, MPHOSPH10, NDUFA13, RBM17, UTP25, DMAP1, THOC3, RNPC3, NDUFB9, MVK, ELL, NKAP, RBBP5, RRS1, RPL18, SYF2, GGTLC2, NUP93, POLR2H, PRPF40A, ATP5F1C, CPSF2, SPDL1,
LETM1, POLR3F, XRCC3, MRPL17, UTP15, HAUS3, MRPL43, MCL1, PSMG3, PDCD6IP, EXOSC3, CTU1, TBC1D3F, NRDE2, CENPK, IMP4, DIMT1, RABL2A, IDH3A, USP17L5, CENPN, ELAC2, CDC73, POLR2L, RCL1,
DHX9, SMG1, AARS2, MAD2L2, ABT1, SMARCA5, CDC123, LSG1, PSMD2, SMG5, SEM1, RIOK1, MRPS14, PGK1, PSMD12, QRSL1, PWP2, INTS9, SAE1, RFC3, YKT6, POLR3C, SLC35B1, BUD23, ZNHIT2,
OGDH, HDAC1, ALG1L1P, SNAPC3, SF3A1, URI1, POLR2I, PLRG1, EXOSC7, RNF20, CEP55, RNMT, RNF113A, LRPPRC, MED22, NGDN, SEH1L, U2SURP, MRPS16, RPL7L1, TUT1, CSTF3, RIOK2, ISY1, DNAJA3,
POP4, RABGGTB, RPL27, DLST, NSA2, WDR36, RUVBL1, MYC, MASTL, NUDT21, FARSA, CCT7, TXNL4A, RPS9, RPL14, PSMB1, PPP1CB, DDX10, CCT2, HMGCR, CENPW, DCP2, CCNA2, DNAAF10, ZMAT2,
CMPK1, YJU2, NDUFB8, MRPS24, SETD1A, PRPF31, LTV1, RRM2, EIF2B5, PMF1, LCE1F, PPP1R15B, METAP2, THOC5, CSNK2B, ARID2, GTF3C1, RMI1, FIP1L1, PSMA5, PPP1R7, MMS22L, PSMC6, MTPAP, DDX20,
NOL10, AURKA, PDCD7, GBF1, MEPCE, CINP, SASS6, NSMCE4A, POLR3K, DCTN3, NUP160, MRPL36, PRPF3, CSNK1A1, XRN2, DSN1, CWC22, DDX56, TTK, HCFC1, GATB, MRPL41, GPS1, PRMT5, MRPS18A,
RAMAC, GMPS, SRRT, PPP1R11, UBTF, HSPE1, FCF1, ATP6V1G1, ANKLE2, PSMB7, CRCP, RPL4, MED31, NUP133, SNAPC4, SF3A2, TOP1, POLR1C, BMS1, TAF1B, MTG2, MRPL45, SON, SPCS3, PFDN1,
MRPL10, GOT2, PSMD11, EIF1AD, ETF1, TARS1, MRPL21, UBA1, CCNH, MZT1, POP7, MCRS1, MED28, BRIX1, POT1, ZWINT, PPA1, PPP1R12A, WARS1, CDK11A, DYNC1H1, TAF1, MOCS3, TAF12, TNPO3,
DPH3, ELP3, PRAMEF5, RPL35, ACTR2, HDAC3, POLE2, NDUFS8, NOL12, COPZ1, RPS13, INTS2, BUB1, NDUFA9, MRPS22, NOC2L, PABPN1, GINS4, TPR, ATP6V1E1, RBBP6, COXFA4, H2BC9, H2BC4, TIMELESS,
NOL7, TMEM242, DUXA, PNN, WDR1, CFAP20, NOPCHAP1, BLM, SARS2, TIMM44, SPRTN, ORC1, EIF2S1, RRP12, MRPS12, STX18, NMD3, RPP14, ALG11, PFDN2, ATP6V1C1, UTP18, RBBP8, MRPS2, BORA,
POLA2, USPL1, IFNA21, ATP2A2, MTFMT, ATP6V0B, GTF3C5, NUP155, NDUFS7, MCM6, YAE1, CHMP6, GOSR2, TMA7, CLSPN, BRF1, THOC7, FAM50A, MRPL38, MRPS35, SSRP1, NDUFB3, ECSIT, WDR3, MAT2A,
TRAPPC11, PFN1, PPP1R2, MYH9, TUBGCP6, TAF1C, UQCRQ, SNRPB, HTATSF1, METTL17, NELFCD, SFPQ, MRPS5, CCNB1, ELOC, MRPL27, MRE11, MTOR, SNAPC5, PSMD3, SCFD1, COX7B, TIMM13, VMA21, RNF4,
WDR46, MRPL46, H2BC13, AFG3L2, PARS2, TSG101, ATP5MG, PCBP2, RNGTT, TUBG1, DDX51, NHP2, MIS18BP1, GTF3C2, OSGEP, MRPL37, PSMA4, EEF1B2, HSPA8, DHX8, PDRG1, NDUFS1, NPLOC4, H2AC6, ELP4,
WDR82, SAP30BP, BCS1L, NAA20, SNAPC2, H2BC11, MRPS18C, NDUFA8, RASA4, LIMS4, CTU2, KRT86, CENPE, NFATC2IP, FBL, PMF1-BGLAP, FDX2, ATP6V1D, DCTN6, ORC5, ACTR6, PGGT1B, VCX2, PPIAL4G, SLC7A6OS,
NLE1, GAK, NSMCE1, LCE1A, RRAGB, PDE12, CYCS, NOP2, NOP9, HARS1, EXOSC8, NOC4L, SMC3, NDUFS5, BUD31, ORC4, RRP1, KIF14, GRB2, TXN, MYBBP1A, MED17, SNRNP200, PDS5A, ACLY,
UTP6, MSTO1, TXNL4B, EXOSC4, COX6C, AATF, TBCD, 729574, SNAPC1, SRCAP, HNRNPC, UBE2V1, UBAP1, UPF1, CPSF6, MRPS28, DR1, PSMD14, UQCRFS1, PTTG1, SNRNP70, H3-4, MED21, NVL, MRPS11,
ALYREF, HYPK, PRAMEF22, CDC40, PREB, RUMY4, KRTAP9-4, OSBP, MTREX, POLD3, MRPL44, SIN3A, TUBGCP5, TFAM, ERVW-1, METAP1, ERCC2, DNTTIP2, NUP153, EIF2S2, HINFP, CENPA, COX6B1, GFER, RPF1,
SRP68, POLE, MRPL11, KLF4, ZBTB11, RBMXL1, RPS6, KRTAP5-6, DHFR2, MRPL53, URB1, COPE, PSMC1, CDC42, UBA2, CMTR1, TTF2, PGAM1, NCAPD3, IL9R, NOP14, POTEJ, TFB2M, MTIF2, CAPZB,
PHAX, CENPL, DDX1, TAF7, SMS, TRAPPC5, TERF1, TMA16, CCDC59, HBS1L, NUP205, NXT1, HAUS6, FARS2, NUDC, DHX16, KCMF1, PPP1R8, SGO1, LDHA, PSMD1, FKBP1A, CTNNBL1, ILF2, DHX35,
PPP2R1A, RPTOR, MED18, NDUFB4, PWP1, TOMM20, NOM1, COPS4, PFDN5, ZNHIT6, RBBP4, ESF1, RPL35A, DNAJC17, BUB1B, LIMS3, VPS72, NAA10, KRTAP4-4, NPAT, NXF2, LARS2, ESS2, UTP11, MRPL28,
H3C14, POLA1, TRAPPC13, TOMM40, SRFBP1, NELFB, RPP21, CENPC, PRAMEF11, CRIPTO, TARDBP, TRAIP, CDCA5, PRR13, URM1, IFITM3, NDUFV1, COX7C, MTBP, CHERP, DCTN5, PRIM1, TWNK, NSL1, XRN1,
KRR1, TARS2, HAUS5, MRPS26, SSBP1, EXOSC5, RAD17, ALG14, DGCR8, TIMM22, GTF2H2, DIS3, DSCR4, STIL, NDUFB1, ZCCHC9, RPL37, ANAPC5, ZBTB17, VCX, PTPN20, HAUS7, DNAJB6, ECT2, NUCLEOLIN,
ZNF335, LIN52, SART1, GFM1, COG7, ATXN10, INTS7, CDC6, SNRNP35, INTS3, FAM32A, EGR2, SMC2, RRP7A, EIF4G1, CRKL, XCL1, CHCHD1, PRPF6, CCDC102A, NOP16, AKIRIN2, SKA1, VBP1, TIMMDC1,
LAMTOR3, EIF3M, UBB, CDCA8, WDR5, ORC3, RPAP3, XAGE3, PISD, THAP1, CCT5, NDUFB2, AK6, RRP15, HMGA1, CDC25B, H2BC12, HAUS4, THAP5, TEX10, COG1, MICOS10, THOC1, TRUB2, RFT1,
MCTS1, MRPS17, TRRAP, RTRAF, VIRMA, RPL28, RPS10, GRAP, SRP9, INTS1, TELO2, NAA38, MCM3, NFU1, NOP10, DDX52, SRP72, NDUFAF1, KRTAP4-11, ZRSR2, KRTAP5-11, DPAGT1, NDUFAF4, NCAPH, EXOSC1,
SNUPN, CACTIN, NUP214, MRPL49, YWHAZ, SMG7, MED12, H2BC6, ATP6AP1, MRPL33, GINS3, UQCRC2, NDUFAF3, RBM19, MRPL16, SMNDC1, TAF10, NUP50, ATP6V1F, POMP, AHCTF1, CLNS1A, XRCC2, YEATS4, MTRF1L,
NUFIP1, MRPL9, PPAN-P2RY11, BDP1, EXOC3, NDUFC2, COX5A, RTN4IP1, CDC26, TMEM183A, MRPL20, NDUFB6, RMI2, ARPP19, ELP5, TBL3, FASTKD5, NDOR1, POLR3E, RPAP2, POTEI, ENO1, NDUFA6, KRT81, TTF1,
ANKRD49, H2AC12, CRCT1, OTOP1, RAP1B, WBP1, ACIN1, PYURF, CHMP3, NOL8, TTC4, YARS2, GPHRA, NUP88, RPL26L1, SSB, RPP40, EBNA1BP2, NUP62, WDR70, YPEL5, SCGB1C1, MRPL54, VTI1B, MT1B,
MRPL18, NOB1, BET1, NDE1, MCM4, COQ2, SLBP, GRWD1, THG1L, H2AC11, GTF3C4, PCF11, PFDN4, RNF103-CHMP3, SNRPC, TINF2, MBTPS1, ZBTB35, CRLS1, AMD1, NARS2, GOLGA6A, LSM6, ATP5PO, RARS2,
UBE2S, TFB1M, ISCA2, RPS2, H2BC8, LCE2B, ARF6, AFG2A, EIF5AL1, SSX2, EIF3C, EIF5, HAUS8, MRPS23, METTL16, INTS4, PGD, PAK2, CHAF1A, ADAP1, GTF2H1, GTF2A1, UQCRH, ALG13, CDK4,
SKA2, DENR, ANLN, NDUFAB1, RBM22, H2AZ1, CDAN1, SAP18, TRIM49D1, ANAPC4, STN1, BRCA2, KRTAP21-1, UBA6, ZNG1C, SMARCE1, PPIE, CNOT7, ERCC6L, ANAPC2, MED9, NUP43, FAM25A, FTSJ3, CUL3,
ERCC6-PGBD3, PDAP1, CEND1, TPRKB, ELP2, DEFB103B, GADD45GIP1, DEFB103A, UBE2L3, BRD4, UTP14A, MARCHF5, TTI2, NDUFS3, SNX17, KRTAP5-1, VHL, MED30, ZC3H18, MRPS6, AURKAIP1, VPS35, NELFE, PIK3R4, DNAJA1,
SRSF10, PMPCA, VCF2, BNIP1, RMP24, KRTAP5-8, ATRIP, DHRSX, NDC80, TEFM, MAX, RRAGC, SHLD2, TTI1, ZNF705D, DPY30, COA5, YWHAE, DDX23, ELF2, NELFA, CIAO2B, SLC4A7, ARMCX6, DCTN2,
ZNF492, RAD51D, YJU2B, EIF3J, LCE2C, H4C11, COX19, AFG2B, BNIP3, NDUFA10, SPRR1B, KNL1, NDUFB11, BIRC6, KRTAP12-4, SLIRP, MT1H, BIRC2, PM20D1, DNAJC8, F8A3, BANP, CEP192, URB2, PSMD13,
ATP6V1H, AHCY, PELP1, WARS2, UQCRC1, CMC1, GEMIN7, MRPL14, H2AJ, C19orf53, NUP58, SLC25A5, DMAC2, TUBB4A, NUTM2F, MRPL52, NBAS, SKA3, ADAR, NDUFB5, KRTAP19-6, COX4I1, GAR1, GMPPB, CXCL2,
PRAC1, MRPL30, RBM8A, CCDC86, AP1S2, DDX55, NAA25, TMEM126B, CSTF1, CASTOR3P, MT1A, PPP1R14B, USP10, HSD17B12, ACTR3C, SLC39A7, TUBB8, POTEM, ISY1-RAB43, ZNF85, EWSR1, VPS18, EXOC1, HS6ST1, H2BC26,
TIPIN, HNRNPM, TAF8, H2BC17, UBE2NL, ACTR1A, SLC25A38, CTDNEP1, SKIC8, PPP4R2, SDHB, TBC1D10B, PPRC1, RNF40, OPA1, ICE1, EXOC2, CIAO2A, LSM11, PPAT, USP37, RFPL2, RMND1, TFDP1, MIMS1,
GGTLC1, CHCHD3, MRPL22, DEXI, UPK3BL1, LCE2D, HSPA5, MRPL40, ORC2, WTAP, PLEKHG4, STRAP, IGLON5, PRP4K, TCP11X2, EMC3, KRTAP10-4, CTAG1B, WAC, MRPS31, SRSF11, TAF2, RTTN, ARCN1, GNL3L,
GLRX5, CIT, POM121, KRTAP4-2, SPCS2, LSM12, EMC2, NUMA1, IPO11, WDR74, PA2G4
